Organism: Mus musculus
Source: Enrichr library RNAseq Automatic GEO Signatures Mouse
Set type: genes differentially expressed between conditions of a GEO RNA-seq study

Up-regulated or higher (250):
Adamts1, Adap2, Adcy7, Adgre5, AI607873, Ajap1, Akap13, Aldh1a2, Aldh1a3, Alg8, Alpk1, Ankrd44, Aoah, Apobec3, Apobr, Apod, Arhgap11a, Arhgap30, Arhgdib, Arhgef19, Arhgef6, Axl, Bcl2l11, Bgn, Bicc1,
Bin2, Bmp1, Btg2, Btla, C1qtnf6, C4b, C5ar1, C5ar2, Cald1, Calu, Capza1, Casp1, Ccdc9b, Ccl9, Ccnd1, Cd53, Cd80, Cers6, Cfh, Ckap4, Clcf1, Cldn1, Clec1a, Clec9a, Col12a1,
Col14a1, Col18a1, Col28a1, Col2a1, Col8a1, Colec12, Cpa4, Cpxm2, Creb3l2, Crlf1, Cst3, Cthrc1, Ctsc, Cxcl14, Cybb, Cyp1b1, Cyp27a1, Dab2, Dapp1, Dcn, Ddr2, Dpep2, Dtx4, Ecm1, Eda2r,
Ednra, Efemp1, Efnb2, Egr1, Elf4, Emp1, Eps8, Epyc, Etv4, Fam111a, Fblim1, Fbln2, Fbn1, Fbn2, Fcgr2b, Fcgr3, Fetub, Fgf2, Fn1, Fndc1, Fndc3a, Fndc3b, Fosl2, Frmd4b, Fxyd5,
Fyb1, Gab2, Gal3st2, Galnt4, Gfap, Gli3, Glis3, Glp1r, Gm10175, Gm10288, Gm13167, Gm44511, Gpc6, Grap2, Gria1, Gvin3, H2-T23, H2bc24, Havcr2, Hcls1, Hes1, Hfe, Hmgn2, Icosl, Ifi203,
Ifih1, Ifitm2, Ifitm3, Igf1, Igfbp7, Igsf6, Il1rl2, Il33, Inhba, Inpp5d, Itga9, Itgam, Itgb7, Itpripl2, Jmjd1c, Kank4, Kcnj10, Klf3, Klk9, Lamc1, Lima1, Lrch1, Lrrfip1, Lrrk1, Lsp1,
Ltbp1, LTO1, Ly6e, Lyl1, Mafb, Man2b1, Marchf1, Mcl1, Mgp, Mmp14, Mmp2, Mndal, Mrc1, Mrc2, Ms4a14, Ms4a6d, Mterf4, Myo1g, N4bp2, Nav2, Ncf1, Nkd2, Nucb2, Oaf, Oas2,
Oas3, Oasl2, Pcdhb16, Pdgfa, Pdpn, Peak1, Phxr4, Pid1, Pik3cg, Pla2g4a, Plekho2, Plk2, Plod3, Pmepa1, Pml, Postn, Ppic, Prkd3, Pros1, Ptgfrn, Ptgs1, Ptprj, Rab3il1, Rab43, Rack1,
Rbp1, Rdh10, Runx2, S1pr2, Samd3, Scml4, Sdc2, Selplg, Sla, Serpinb8, Serpine2, Serpinf1, Sh2d1b1, Skil, Slc25a24, Slco2b1, Slfn10, Sorcs2, Sox9, Spred1, Sulf2, Tagln2, Tcf4, Tcirg1, Tgfbi,
Thbd, Thbs2, Thbs4, Timp1, Tlr13, Tlr7, Tlr8, Tmem119, Tmem39a, Tnc, Tnfaip8, Tnfrsf1a, Tnfsf13b, Top2a, Tpm3, Tram2, Trim30a, Trim30d, Trim34a, Trps1, Vcan, Vmn2r-ps15, Zfp217, Zfp984, Zfp991

Down-regulated or lower (250):
Chp1, Sh3glb2, Lgi2, Cplx1, Ldhb, Slc25a46, Kcna2, Thy1, Gclm, Glo1, Ndrg1, Lrrc75b, Cdr1, Kcnb1, Pfn2, Cpeb2, Rimklb, Kidins220, Tdrkh, Tmem229a, Pclo, Bmerb1, Pnkd, Trim36, Fam178b,
Lrp1b, Pmp22, Satb1, Acat2, BC049715, Prkce, Hsp90aa1, Atxn1, Serpini1, Dynlt3, Atp8a2, Dnaja1, Gmfb, Slc6a12, Opcml, Ppm1l, Vsnl1, Tspan2, Pla2g4b, Mdh1, Sptbn5, Sptssb, Slc24a2, Fabp7, Tlcd4,
Cnr1, Spryd7, Casz1, Kif3a, Snca, Sst, Nrbp2, Pter, Scn8a, Prkca, Scoc, Smad9, Ugt8a, Tgfa, Tmem25, Disp1, Rtn3, Kif5c, Gm13627, Mbp, St6galnac3, Mboat1, Fa2h, Chst2, Tmem245,
Septin3, Dusp15, Gsta4, Snap25, Ctnna3, Hspa4l, Ttc9, Ablim3, Ube2q2, Polr3g, Caskin2, Tex2, Unc80, Ttll7, Tmem45b, Rgs7, Smtn, Lrrc3b, Rap1gap, Ogn, Prx, Jakmip2, Ebf3, Sdk1, Gpm6a,
Rasal2, D430041D05Rik, Sv2b, Frmd3, Fbxo31, Mob3b, Prrg3, Ptger3, Astn1, Fzd3, Hmgcs1, Ablim1, Scn1a, Aspa, Cntnap2, Ncoa7, Trarg1, Nsg2, Kcnh2, Ppp1r1a, Fgf1, A830018L16Rik, Mrgprd, Adgrg2, Fntb,
Col24a1, Hecw1, Tdrd6, Ndn, S100b, Mpz, Cd99l2, Gjb1, Zdhhc2, Paqr9, Snap47, Prkar2b, Sgpp2, Adcy8, Atp1a3, Cacna2d2, Grina, Rap1gds1, Chdh, Tlcd3a, Iqsec1, Osbpl1a, Rcan2, Erbb4, Sh3bgrl2,
Tomm20, Asic1, Cpne4, A730049H05Rik, Rnf5, Reep5, Irgq, Col23a1, Sccpdh, Kras, Cnmd, Sema5a, Fbxo21, Slco1a4, Spock1, Sptb, Dysf, Stmn1, Htr1f, Arhgap19, Pcp4, Syt2, Vat1l, Drp2, Tagln3,
Fat4, Ackr1, Atp2b3, Mme, Elovl4, Slc6a15, B3gnt5, Cdh1, Faim2, Ddah1, Ksr2, Lrp11, Mdfic2, Aif1l, Ckmt1, Ptprr, Padi2, Pfkp, Acsl6, Tmem255a, Rab39b, Adamts5, Gabarapl1, Ddn, Gm10182,
Myo3a, Hmga1b, Lgi1, Nek1, Cntf, Secisbp2l, Rnf144a, Parm1, Fut8, Kif5a, Cadm3, Magi2, Smim17, Ywhag, Fsd1l, Scrn1, Rhobtb3, Ankfn1, Cldn19, Mapk8ip1, Arhgap44, Plaat3, Asns, Rab9b, Cav2,
Hapln4, Mal, Rnf7, Atp1b3, Map2, Prkag2, Rimkla, Elovl7, Limch1, Atp5mj, Nfasc, Mlip, Atp2b2, Lctl, Fkbp3, Clstn3, Rab5b, Slc5a3, Adcy1, Pcdh9, Nsdhl, Tecr, Plag1, Cnst, Nrn1

Gene list: Cooperatively Repress Pmp22 Neurofibromagenesis GSE122774 1
Study: GSE122774
